A549 QUERCETIN 100NM 24H
Homo sapiens, Enrichr library Sciplex Drug Perturbation Signatures 2025

Set type: genes differentially expressed after treatment with a drug or compound
Resource: https://jaspar.elixir.no/

Up-regulated or higher (500):
ABHD17B, ABL2, ABR, ACACA, ACLY, ACTN1, ACTN4, ADAM15, ADCY9, ADGRE5, ADGRG6, ADIPOR2, AFF1, AFG2A, AGAP3, AGR2, AKAP1, AKAP10, AKR1A1, AKR1B10, AKR1C2, ALDH1A1, ALDH3A1, ALDH3A2, ALKBH1,
ALKBH5, ALMS1, ANKRD6, AP2A2, AP2M1, AP2S1, ARHGDIA, ARL6IP1, ARMH3, ARPP19, ATL2, ATP1B1, ATP2B1, ATP5MC1, ATRN, ATXN10, AUP1, BARD1, BASP1, BAZ1B, BBX, BCAP31, BCLAF1, BDP1, BFAR,
BMP6, BRCA1, BRD4, BRI3BP, BSG, BTBD1, C5, CA12, CAB39, CADM1, CALM2, CALR, CALU, CANX, CASTOR2, CATSPERB, CAVIN1, CCDC14, CCDC142, CCT3, CDC42EP4, CDK12, CEACAM6, CELSR1, CENPB,
CENPF, CENPP, CEP128, CEP192, CEP350, CERK, CERT1, CFAP44, CFH, CHCHD3, CHORDC1, CHST3, CKAP4, CLHC1, CLNS1A, CLSTN1, CLTC, CLU, CMPK1, CMTM8, CNOT1, CNOT10, CNOT2, COBL, COL5A2,
COPB1, CORO1B, CORO1C, COX8A, CPA6, CPNE4, CPSF2, CREB3L2, CSGALNACT1, CSNK1A1, CSNK1G2, CST1, CTCF, CTPS1, CUL1, CUX1, CYBA, CYRIB, D2HGDH, DAD1, DAND5, DARS1, DCBLD2, DDOST, DDX54,
DDX56, DDX6, DEGS1, DENND4C, DGKD, DGKG, DHX33, DHX37, DIAPH1, DIDO1, DNAJA1, DNAJC22, DNM1L, DNM3, DOCK10, DRC8, DSG2, DSPP, DSTN, DYNC1H1, EEF1B2, EIF4G1, EIF5AL1, EIF5B, ELOVL1,
ELOVL6, EMSY, ENO1, EPB41L2, EPN1, ERC2, EXOC4, EXOC6, EXT1, FADS2, FANCI, FBXL5, FEZ2, FKBP15, FLNA, FLNB, FOXK1, FOXO1, FTH1, FTL, FUBP1, GALNT2, GANAB, GAPDH, GDE1,
GIGYF2, GLI2, GMDS, GNL2, GPAA1, GPAT3, GPBP1L1, GPR39, GPRC5A, GPS2, GPX2, GRB2, GSR, GSTP1, GULP1, H1-3, HACD3, HBS1L, HECTD4, HECW1, HELLS, HERC4, HIVEP1, HMGCS1, HNRNPR,
HSCB, HSF1, HSP90AA1, HSP90B1, IBTK, ID1, IDE, IFT52, IFT88, IGF1R, IMMP2L, INO80D, INSR, INVS, IQCK, ITGA6, ITGB1, JUP, KARS1, KAT6A, KCMF1, KCTD20, KDELR1, KIAA1191, KIAA1549,
KIF21A, KLHDC10, KMT2C, KRIT1, KRT18, KRT19, KRT8, KRT81, LARP4B, LARS1, LASP1, LCOR, LDHA, LDHB, LDLR, LEMD2, LGALS3BP, LGR4, LGSN, LIMD1, LIN28B, LMAN2, LMF2, LMNA, LMNB1,
LRIG1, LRIG2, LRP11, LRPPRC, LRRFIP1, LYN, MACF1, MAML2, MAP4K3, MBD4, MCU, MED13L, MIA3, MIS18BP1, MKI67, MMAB, MMS22L, MPRIP, MRC2, MRNIP, MRPS18B, MRTFA, MTDH, MTUS1, MUC5AC,
MYO10, NACA, NAP1L1, NDUFB2, NEDD8, NHSL1, NHSL3, NME1, NOP56, NRDC, NT5C3A, NUDT3, NUDT5, NUMB, NUP107, NUP205, NUP88, NXN, OGA, OGFOD1, OPA3, OS9, PAFAH1B1, PAPOLG, PCYOX1,
PDCD6IP, PDIA6, PDLIM5, PDS5A, PFN1, PHB1, PHF21A, PHGDH, PIGG, PIR, PKM, PLD5, PLEC, PLEKHB2, PLPP2, POU2F1, PPARGC1A, PPME1, PPP2R5A, PPP2R5E, PPRC1, PPY, PRAG1, PRELID1, PRELID2,
PRKCA, PRKDC, PRKRIP1, PRNP, PRPF40A, PRRC2C, PSMA1, PSMC1, PTGES2, PTMA, PTMS, PTPRS, PURB, PXDN, PYGB, RABEP2, RAD21, RBBP7, RBMS1, RC3H1, RCC1, RDX, RESF1, RHEB, RNASE12,
RNASE3, RNF24, RNF41, ROCK2, RPIA, RPL12, RPL15, RPL19, RPL23, RPL3, RPL30, RPL31, RPL37A, RPL4, RPL7, RPL7A, RPL8, RPLP1, RPLP2, RPS11, RPS13, RPS14, RPS17, RPS19, RPS2,
RPS21, RPS29, RPS5, RPS6, RRBP1, RSRC1, RTN3, S100A6, SBF2, SBNO1, SCAF11, SCAMP3, SCRIB, SDCCAG8, SELENOI, SEPHS2, SET, SETD2, SETD5, SETDB1, SFXN4, SGCD, SH3PXD2B, SKP1, SLC12A2,
SLC35B1, SLC35B4, SLC35E4, SLC35F2, SLC38A9, SLC7A11, SLC7A5, SLIT3, SLX4IP, SMG7, SMG9, SMIM44, SNRNP40, SNRPB, SNRPD2, SOCS6, SORT1, SPTBN1, SPTLC2, SRC, SREK1IP1, SRRM2, SSR1, ST3GAL5, STXBP1,
SYNCRIP, SYNGR2, SYNRG, TACC1, TADA3, TAOK1, TBC1D5, TCF12, TCP1, THADA, TIMM50, TIMP1, TJP1, TM4SF1, TM4SF20, TMEM117, TMEM209, TMEM37, TMPRSS4, TOB1, TOMM40, TOR1AIP2, TPGS1, TRIM9, TSC2,
TSC22D1, TTC17, TTLL10, TUBB, TUG1, TYW1, UBA2, UBE2D3, UBE3A, UBR2, UPF2, UQCRC1, URM1, USH1C, USP24, USP37, USP39, USP48, UTP20, VASP, VCL, VCP, VDAC2, VGLL4, VRK2,
VTA1, VWA8, WAPL, WASF2, WDHD1, WDR70, WDR81, WIPF1, XIAP, YEATS2, YIPF6, YWHAB, YY1AP1, ZC3H3, ZDHHC13, ZDHHC20, ZFP36L2, ZFR, ZHX2, ZNF142, ZNF212, ZNF236, ZNF573, ZNF75A, ZSWIM5

Down-regulated or lower (500):
AAK1, AATF, ABCC1, ABCC3, ABCC4, ABLIM1, ACAP2, ACOX1, ACTR2, ACTR3, ACVR1, ADAM10, AGAP1, AGFG1, AGO2, AHI1, AKAP12, AKAP9, AKR1C3, AKT3, ANK3, ANKRD11, ANKRD52, ANKS1B, ANXA1,
AOPEP, APP, ARHGAP26, ARHGAP5, ARHGEF28, ARIH1, ASAP1, ASH1L, ASL, ATE1, ATF7IP2, ATG7, ATIC, ATP1B3, ATXN3, AUTS2, AVL9, AVPI1, BAIAP2L1, BAZ2B, BCAS3, BCL2L1, BIRC6, BMPR1B, BMPR2,
BNIP3L, BPTF, BRAF, BRWD1, BTF3L4, CACNA1D, CAMK1D, CAMK2D, CAPN2, CAPN7, CAPRIN1, CBFB, CCDC57, CCDC68, CCDC88A, CCDC92, CCNY, CCSER2, CD99L2, CDC27, CDC42BPA, CDC42BPB, CDC73, CDH17, CDH4,
CDK13, CDK19, CDS2, CELF1, CEP170, CEP95, CERS6, CHD1L, CHD9, CHN1, CLASP1, CLCN3, CLIP1, CLIP2, CNTN1, CNTNAP3, CNTNAP3B, CNTRL, COL4A5, COMMD10, CPLANE1, CPLX2, CPNE1, CPPED1, CRTC3,
CSTPP1, CYB5B, CYP24A1, DCAF1, DDIT3, DDX46, DEAF1, DENND11, DHX32, DIAPH2, DLGAP5, DNAAF9, DNAH14, DNAJC1, DNMBP, DOCK5, DOCK9, DPY19L3, DSCAM, DST, DSTYK, ECHDC1, EDARADD, EEA1, EEF1D,
EFNA5, EGFR, EGR1, EHBP1, EIF3A, EIF4G3, EMC7, EML4, EPN2, EPS8, ERC1, ERI3, ETNK1, EXOC6B, FAF1, FAF2, FAM107B, FAM171A1, FAM222B, FAM81A, FBXL17, FBXL20, FCGBP, FGA, FGG,
FHL2, FILIP1, FKTN, FLVCR1, FMNL2, FNDC3B, FOSL1, FOXP1, FRS2, FRYL, GALM, GARNL3, GBE1, GFPT1, GIPC1, GLIS3, GLS2, GLYR1, GNPDA1, GOLGA4, GOLM1, GOLPH3, GPATCH8, GPCPD1, GPRIN3,
GRAMD1B, H4C3, HCFC1, HDLBP, HERC1, HIBCH, HIP1, HIPK2, HLCS, HM13, HNRNPL, HOMER2, HOOK3, HSPA8, HYCC2, ICE2, IDH1, IGFBP4, ILF3, ILKAP, INPP4A, INTS4, IRS1, ITCH, ITGA3,
ITGB5, JMJD1C, KANK1, KANSL1, KEAP1, KIF13A, KIF4A, KIF5B, KPNB1, KTN1, LARGE1, LCLAT1, LHFPL2, LIPH, LLGL2, LMBR1, LMO7, LMTK2, LPAR1, LPCAT3, LPGAT1, LRMDA, LRP1B, LRRC23, LRRFIP2,
LSM14A, LTAP1, LURAP1L, MACROD2, MAGED1, MAML3, MAP2K4, MAP3K14, MARK3, MDN1, MECP2, MFF, MGLL, MICU2, MINDY2, MKLN1, MON2, MSI2, MTF2, MYEF2, MYO18A, MYO1D, MYO5A, MYO6, N4BP2L2,
NBEA, NBEAL1, NCKAP5, NCOA3, NCOR1, NEO1, NETO2, NF1, NFAT5, NFIA, NIBAN2, NIPBL, NKTR, NOP58, NOVA1, NPLOC4, NQO1, NR1D2, NR5A2, NR6A1, NRG1, NRP1, NSD3, NTN4, NUP54,
OLA1, OPHN1, OSMR, PABPC1, PACS1, PAPPA, PARD3B, PATJ, PCDH9, PCSK5, PCSK7, PDCD4, PDE3A, PDE4D, PDIA3, PDS5B, PEAK1, PEX14, PFKFB3, PHC3, PHLPP1, PICALM, PIK3C2B, PKN1, PKP4,
PLA2G4A, PLAUR, PLCB1, PLCB4, PLPP1, PMEPA1, PNISR, PNPT1, POC1B, POGZ, PPARG, PPFIA1, PPFIBP1, PPP1R9A, PPP2R2A, PPP6R2, PRG2, PRKD2, PRTG, PSD3, PSMA3, PSMA4, PSMD1, PSMD14, PSMD7,
PSPH, PTBP3, PTCD3, PTEN, PTGR1, PTPN12, PTPN13, PTPRG, PUM2, QRICH1, R3HDM1, R3HDM2, RAB10, RAB1A, RAB3GAP2, RAB7A, RABEP1, RABGAP1L, RAD51B, RAI14, RAP1B, RBBP8, RBFOX3, RBM33, RBM39,
RBM47, RBM6, RBMX, REEP5, REV3L, RFX7, RHPN2, RIN2, RIOK3, RNF115, RNF145, RNF19A, RORA, RPS12, RPS16, RPS3, RPS4X, RRP1B, RSF1, RTN4, S100PBP, SAMD8, SAP130, SCN8A, SCN9A,
SEC23A, SEC24D, SEC31A, SEMA3C, SEPTIN9, SERPINE1, SF3B2, SFXN5, SH3D19, SH3PXD2A, SH3RF2, SHANK2, SHLD1, SIPA1L3, SLC22A3, SLC25A2, SLC2A13, SLC30A5, SLC39A6, SMAD2, SMOC1, SMYD4, SOS2, SOX4, SPAG9,
SPINT2, SPPL2A, SPSB1, SQSTM1, SRFBP1, SRPK2, SSR4, ST6GAL2, STIL, STK38, STYXL1, SUZ12, SVIL, SYT1, TACC2, TAF15, TANC2, TASOR, TASOR2, TBC1D8, TCF25, TENT4B, TET3, TFDP2, TFG,
TFPI, TGFBR2, THOC2, THRB, THSD4, TLK1, TMEM120B, TMEM123, TMEM156, TMEM164, TMEM245, TMOD3, TNFAIP8, TNFSF15, TNNT1, TNPO3, TNRC18, TNRC6B, TNS4, TP53, TPD52, TPM3, TPM4, TPRG1, TRIM24,
TRIM33, TRIM37, TTC19, TTC28, TUBGCP4, TVP23B, TWSG1, TXNDC12, UACA, UBE2G1, UBE2H, UBE2R2, UBR5, UBTF, UBXN4, UEVLD, UNC5D, USP34, USP4, USP8, UTY, VAV3, VMP1, VPS13C, VPS50,
VPS54, WAC, WDR12, WDR20, WDR26, WWOX, WWTR1, XRCC5, XRN1, XRN2, YAP1, YIPF4, YWHAE, ZBTB20, ZCCHC7, ZFAND6, ZKSCAN1, ZMYM2, ZNF146, ZNF148, ZNF292, ZNF609, ZNF638, ZSCAN5A, ZSWIM6
